Gene list: dicoumarol-3941
Species: Homo sapiens
Database: Harmonizome dataset CMAP Signatures of Differentially Expressed Genes for Small Molecules
Set type: small molecule perturbation
Association: gene-small molecule associations by differential expression of gene following small molecule perturbation
Measurement: gene expression by microarray

Increased expression (98):
LLPH, CD79B, OPRPN, GJD2, FLJ11292, GPR21, IL36G, TIMP3, PON3, SLC34A2, RBP4, ELOVL2, CD6, CD5, ERC1, POU3F4, NCOR2, SNCG, KRT1, BTN3A1, MUC8, ATP2B4, MEG3, ARHGEF28, ADCYAP1R1,
TNKS, TAS2R4, EDNRA, STUM, ITGB3, SLC66A1, CSPG5, ARHGEF17, PAM, PAMR1, CPQ, UGT8, SIGLEC7, SKP2, NCR3, MLN, KHDRBS1, KIF25, CPA3, SERPINA4, REEP2, MADCAM1, MAGEA5P, ARHGEF38, CYP2B7P,
CA9, CNTNAP3B, WNT16, SLC16A5, CCR4, C11orf16, H2AC4, HLF, NRP1, CTSZ, SCUBE3, IFI6, SLC7A8, IFITM1, SLCO2A1, PSAT1, DYRK1A, MYCNOS, ADCK2, ICOSLG, CEP112, ATP11A, ARL4D, POLL, CNMD,
NUDC, PKNOX2, AFF1, MAGEA6, HERC2P3, IFI27, ARHGAP1, C1orf54, LIMCH1, OAS1, DHRS12, DLX2, KCNJ2, CASP2, KCNIP1, LHX3, CLDN18, NOX5, ADORA3, MYBPC3, URB1, KRT9, PLA2G6

Decreased expression (100):
MX2, RNF39, MAPK7, DOC2A, CAMK4, SERPINA5, HAAO, TSC22D4, NR2F6, LMTK2, GP1BA, AUP1, PARD6A, ADGRG2, FOXN2, EPPK1, SLC7A9, TINF2, ETNK2, UPP1, TLR2, NPY, APLP1, HOXC5, HIVEP3,
ZNF639, MC1R, SDC3, ADAP2, SOAT2, SSBP3, WLS, PAX9, PSCA, ANKRD2, PDE12, KHDRBS3, CORT, RAB3A, AHSP, CLDN11, FLJ22184, NAA80, ZNF862, TOP6BL, USP19, BMP10, FSTL1, MYLK, CCP110,
YIF1B, TMEM158, PSG4, PLCB3, LOC100286895, GPR3, ZXDB, MRPS18C, CD83, ARID3B, CHKB, PMCHL1, ABCC2, DLL3, DNM1, RAD54L2, RAB40AL, ARC, CDON, ZIC3, CMKLR2, USB1, LOC729164, ADGRE5, PDK1,
GSTT4, SLC12A8, TM4SF5, ZNF37BP, ARHGDIG, FLJ11710, CARTPT, TNFRSF13B, TTLL1, RNF208, GREB1L, MFGE8, GNAZ, MRPL41, GPR143, C1QB, GPRC5D, SPTBN2, MICAL1, OSGIN1, HIRA, PIM2, DENND2B, PIPOX, UNC93B1
